Organism: Homo sapiens
Source: Harmonizome dataset LINCS L1000 CMAP CRISPR Knockout Consensus Signatures
Set type: gene perturbation
Association: gene-gene associations by differential expression of gene A following perturbation of gene B
Measurement: gene expression by L1000 assay

Increased expression (249):
CA2, SLC38A1, TMEM176B, ASNS, ASS1, RTN2, H2AC6, TRIB3, MAGEA3, STC2, HSPA1A, XIC, H2BC12, H1-2, GADD45A, SLC25A46, TGFB1, H2BC5, TMEM176A, RHOB, CHN1, SUPV3L1, NIT1, BCAT2, AIM2,
EGR1, SLC2A1, TXNDC9, HSPA6, IL32, BRD4, CCL4, PMAIP1, PGGHG, NEFM, CHAC1, CCN3, PELO, HSPB8, RIDA, FKBP4, PLIN2, H2BC9, HMOX1, NFE2, MID1IP1, CITED2, ADM, SLC30A1, ABHD3,
FASTKD3, SLCO4A1, MRPS30, ARNT2, TIMM9, CHST2, IFIT2, CA12, DCK, SOCS1, CD40, TARS1, RBM47, BLVRB, SSX1, ANKRD10, TPST2, RARRES2, CD55, IFIT3, MMP2, JMJD6, CXCL11, MAGEA12, GAB2,
ELMO1, RND3, LY96, HSPA4L, SELENOP, RAB9A, ATP6V1C1, HAUS3, PDCD10, HTATIP2, RNF19B, TMEM126B, SEC62, HOXC10, ORC1, SLC7A5, SLC7A8, TNFAIP6, GOLM1, TTC39A, MBOAT7, PLVAP, TUBA4A, RETREG2, RBM34,
KRT1, BHMT2, MXI1, PCDH17, ARL4A, KCTD5, WDR45, CTSL, DSE, SLC3A2, IRF7, FRS2, HSPB1, PSAT1, GATM, IFIT1, NPTN, ANKRD49, SNAP29, SIRT3, HOXC6, LSM5, PIK3CA, SENP6, PIEZO2,
INHBE, TYMP, SPATA20, TSPO, SF3A2, WASL, RNF6, GAL, TCTA, CHORDC1, FGFR2, CXCL10, SLC31A2, HOXB6, CDKN1A, ISG15, RETREG1, FOSL2, SLC16A1, CHMP5, MET, PTPRK, HOXB7, CERS2, CCNC,
RAB32, IRF9, ATF3, BID, DDIT3, GPATCH2, ACTC1, COXFA4L2, ZEB1, CDC34, SLC3A1, ALAS2, NECTIN3, DENND1B, PDZK1, FBXL5, IL6, VCAM1, RNF115, STAM, SERPINB2, MTO1, COQ10B, IDH3A, NMD3,
SERPINH1, SULT1C2, WARS1, MRPL13, MAPK8IP3, RRAGC, MTX2, SLBP, VCPKMT, SPTAN1, CHIC2, KDM6A, PRPF3, MAN2A1, MBTPS1, RAB8A, COX17, SPRR2B, PFDN4, TEX30, NAT1, NDUFAF4, RARA, DGCR8, HILPDA,
HBD, COMMD8, DDX10, MRPL18, KLHL9, TMEM70, AKAP17A, NDUFS4, BACH1, BEX1, MAGEA1, NDRG1, CXCR4, ELL2, XCL1, ZNF22, ORC4, HMGN3, IL1R2, TNNT1, TPBG, PARP8, GLRX2, UGCG, BSG,
SC5D, RC3H2, SLC2A6, TPSAB1, MINK1, SERPINI1, KCNJ16, GOLIM4, FAM117A, NEFH, BCL2L13, LIMA1, PARP6, SLC1A3, PCCB, TGDS, ZNF43, HPN, RGS3, RAB2A, HSPE1, YWHAH, MRPL4, TENT4A

Decreased expression (250):
RARRES1, SFRP1, KRT7, AGR2, C3, MGP, PBX1, ACTG2, ALDH1A3, SRPX, EPCAM, SRC, PCNA, C7, ALDH1A1, GABRP, ARID4A, PDGFRA, ADH1B, GMDS, NEBL, ZW10, CDH1, OLFM4, ASRGL1,
MMP7, LGR5, ACTA2, MANSC1, PALMD, BAMBI, TCIM, TM4SF1, THBS1, ADGRG6, TUBA1A, GPX2, GAS1, EYA2, SORBS1, S100A8, SCGB2A1, F3, BHLHE41, CHRDL1, KCNN4, SLC44A4, MYH10, PLAT, FABP4,
RPS4Y1, LCN2, CRISP3, SERPINB6, FBLN5, UPK1B, MUC16, ID4, COG7, PEG3, SPARC, ABCA8, NFIB, PSCA, MYH11, MSLN, MLPH, SSPN, LTA4H, CKAP4, FAM171A1, FXYD3, FMO2, ID1, SLCO1B3,
LCP1, CAMK2N1, RPS6KA1, EFEMP1, FERMT1, PAMR1, MPZL2, MLF1, LXN, AMIGO2, RIPK4, EHF, H1-10, TBX3, TMC5, SNRPB, ALDH3A1, PER2, PDZRN3, WNT5A, SLC6A14, SERPINB5, ADD3, PTGIS, HEY1,
IKBKE, AKR1C2, BPHL, ELF5, RBBP4, AOC3, TIMP4, ATP9A, ADIPOQ, PPP1CB, PLN, RAB25, PDIA6, ST14, A2M, KRT19, MGST2, TGFBR3, AOX1, CXCL12, CNN1, MAP2K6, PCYOX1, APOD, LDOC1,
SFRP4, STEAP1, FCGBP, MEIS1, GPD1L, PEBP1, SLPI, OXA1L, NCALD, GREB1, IL1R1, TACSTD2, DHTKD1, PDE4B, TACC1, MUC5B, CBR3, COBL, NPY, CRIP1, PYGB, HCLS1, SLC4A4, OGN, CNTN1,
FLNA, PTPRN2, LAPTM4B, FN1, PLEKHB1, SCD, SYNM, NELL1, CXADR, NEDD9, IGLL1, SPON1, SERPINF1, LYVE1, LAPTM5, EMP2, AGTR1, SRSF7, NR2F1, MSMB, LYZ, ERGIC3, ATF5, TMEM230, CRIP2,
CD59, TUBB2A, MOXD1, ATP6V0E2, TOX3, COL9A3, FHL1, SRPX2, PDLIM3, PTCH1, COLEC12, CYP24A1, HS3ST1, KAZN, SCNN1A, PITX1, DES, SPINT2, NQO1, MARCO, S100B, ATP2A2, DHRS3, CYP1B1, SFTPA2,
LTBP2, TPM2, TMX4, SOX10, SERPINB9, CCNB1, SOX17, ARHGEF6, S100A9, PITPNC1, LTBP1, EIF3I, LAMC1, CFI, CLDN8, EHBP1, TBC1D8, UNG, NTS, DKK1, SRGN, DDHD2, EREG, ADAMTS1, AKT3,
CXCL5, TSPYL5, WWTR1, PUF60, ASCL1, EPAS1, DMD, PTP4A2, ATP1A2, ASH2L, CYP39A1, PPM1H, CDC42, TMEM100, VPS35, PDE8B, ELF3, DKK3, NXT1, GRHL2, ERAP2, SLC22A3, CYP27A1, LGALS13, MYO5C

Gene set: CILK1
ciliogenesis associated kinase 1 (NCBI Entrez Gene Database, 22858)
Link: https://ncbi.nlm.nih.gov/gene/22858
